Organism: Homo sapiens
Source: Enrichr library RummaGEO DrugPerturbations 2025
Set type: genes differentially expressed after treatment with a drug or compound
Resource: https://rummageo.com/

Up-regulated or higher (788):
FGD6, EMC8, CEMIP2, ADGRG5, PHTF1, PRXL2A, MAPDA, SYNJ1, PPP4R3A, ALG1, SOCS6, IPO9, MMP1, INO80, ABHD3, RHOBTB2, ADAT1, XBP1, MKX, HMGB3, TMEM200A, UBLCP1, URB2, BTBD10, LTB,
SARM1, METAP1, CPT1A, RXYLT1, MTMR6, BRME1, AKAP8, ARHGAP11A, GOSR2, DNAL1, ZNF136, MRPS18C, INPP4B, SLC7A11, UPF2, RNF11, KPNA2, TNFSF4, CISD2, UBR1, ZDHHC16, ZFAND2A, PCBD2, ATP2B4, P2RY10,
ZNF189, KRI1, DPEP2, SLC27A4, SLC35F6, WDR46, SNX19, TRPV2, EMC3, ABHD2, SLC6A9, SCO1, TRPM7, ST20-MTHFS, CHORDC1, CACNB3, ZFAND5, ATP6AP2, DCAF13, DCLRE1C, ARHGEF19, ISG20L2, C9orf78, MTG1, SRFBP1,
CCDC102A, RNASEH1, FYTTD1, MFSD1, RNF6, NCOA1, RGPD1, TUBB2A, MYLK2, SLC43A2, ATP6V0D1, SAR1A, DNAJC10, MAPKAPK5, ATP6V0A2, CREM, RWDD1, DHDDS, NSG1, TM2D2, KBTBD8, CCNE1, ZNF79, RIPK1, LDLR,
MYL6, PDPK1, RPUSD1, SLC61A1, PNO1, RNF145, TP53BP2, BEND3, SRSF3, ZFP91, EMC7, CNOT6, SSH3, LRRC59, ACADSB, ARPC4-TTLL3, LCOR, HAS3, CLCN3, GSK3B, TXNDC9, CCDC69, EGFL7, POGK, RBBP9,
RBM3, CENPP, USB1, RAD54L2, ZNF324, CENPL, TOR1B, RHOH, CEP164, TMEM184C, RADX, SEC11C, CCDC136, AEBP1, KRCC1, PHLDB2, ELOVL4, PGAP1, BAZ1B, TMX4, USP13, PPP1R9B, ZDHHC15, BMPR1A, HYLS1,
F2R, PMEPA1, TMEM121B, PTGER4, SMCR8, GPR161, NCBP1, TATDN2, BAG1, ZFYVE26, SLX1A, GBA1, IKZF4, CTHRC1, CNRIP1, PIGK, MCOLN1, ZNF432, PRG2, MYT1L, TTC24, ARHGAP26, ARMC7, INKA2, ICMT,
DYNLL1, PSME3, GPT2, SEPSECS, DNTTIP2, POGLUT3, DERL2, PIGX, RRP7A, GPATCH4, NCOA5, C3orf62, SNX18, SLC41A2, ARRDC3, CYB5R4, TMT1A, C1RL, HDGFL3, PPP3CA, SLC36A1, NDUFS1, SEH1L, RALGAPB, TNF,
ESCO2, RAB9B, PTAFR, ZNF132, DNAJC9, PRKCE, CDON, MESD, RSU1, ZDHHC23, FAM204A, SLC25A24, SLC25A14, KCTD20, DPP9, STXBP4, SLCO3A1, EIF4G2, SLC35C1, PRPSAP1, TDG, ADI1, EIF2B4, FAM222A, COMMD2,
MFHAS1, SLC2A6, ANKRD28, KIAA0232, VTI1A, VMA12, TEX2, CCDC142, CIBAR1, ANTXR1, LDLRAD4, TP53BP1, FXYD7, IFT22, SP100, PYDC1, SLC25A20, RMND5B, STXBP5, SPIRE1, SYNRG, TTF2, KATNIP, SECISBP2L, NDST3,
PSME4, NCAPG, PHAX, RCAN3, CCDC24, RBM12, CDK12, BCL11A, CHAC2, BTBD7, FBN1, ATP6V0E1, DPH3, CYB5R1, NFILZ, DARS2, GINS4, PABIR1, CTTNBP2NL, EIF3J, SETMAR, ILKAP, TFB2M, MYH3, TRMT2B,
CDK2AP1, GTF3C6, ZNF280B, C20orf173, RETREG1, GLIPR2, CHUK, APTX, CCDC3, TPM3, SEPHS1, CD2, SP9, ZNF407, ATF5, TOE1, ATP6V1D, DRAXIN, POLR3H, LRRN1, CLSPN, UBE3C, LSG1, KIF1C, SORT1,
GFOD2, RUBCN, PBRM1, NIBAN1, LRTM3, MTCL3, ABHD15, ZMPSTE24, DUSP12, BAIAP3, LPGAT1, SLC38A12, ZNF641, CNIH4, SGPL1, ANKRD52, EGFR, BRI3BP, GGH, CCNYL1, HYCC1, TTC1, ZNF836, RAD51D, ALG11,
PRKAR2A, ZDHHC2, CALM1, UBASH3B, GPAM, DHX9, HEATR6, ST3GAL2, RNF34, SQLE, RRP36, SPRING1, ZFP82, BEND6, LBR, LCLAT1, TMEM154, INIP, C2CD3, CD80, NAGPA, KCTD11, BMAL2, ELAC1, SIGLEC6,
RAB11FIP1, QRICH2, SELENOS, DHCR24, DCTN5, MFAP3, CTSA, FBXW2, TIAM1, ARL6IP1, RRAGC, DNAJC1, RSPH4A, SLC35D1, STS, GPR174, BAG5, AZIN1, POU6F1, CCM2, GZMA, CTPS1, ZNF75A, IGFBP6, DDX52,
HSPH1, IL20RB, SAXO6, TOR1A, ATP6V1C1, HECTD1, AVEN, DUS4L-BCAP29, LTO1, SLC26A2, REV3L, SIRT7, TRAM2, SCD5, PDS5B, SRP19, SSX2IP, LPCAT3, RFFL, MUSK, NFKBIB, CLIC4, PSMC2, USP38, LBHD1,
TMED2, FOXRED2, NETO2, NDUFAF5, VEGFC, SRD5A3, ESYT1, HEBP2, TP53INP2, LRP8, FADS2, TACC1, ZNRD2, GTF2IRD2B, BZW1, SKA1, SLC46A3, ERCC4, OSTM1, HNRNPAB, CHMP6, ABCF2, ACVR1, SLC25A44, PHLPP2,
CD63, UBIAD1, TEX261, ARF3, ZNF747, CALR, SETD2, DHX33, RPF2, ZDHHC13, SIRAL1, WNT3, CHKA, NOMO2, RASSF2, SH3BGRL3, ZNF268, SIRPG, RRS1, ZNF142, TREML2, BCL2, IL18R1, PCGF6, DNAJA1,
IQCN, CCNJ, PTGIS, FLT3, HMGCS1, PSTK, IQCE, ALMS1, GNG4, DOP1B, HSPA5, TRAK2, ARHGAP31, RAB29, HHIP, DNAJC3, AREL1, ANXA5, HS2ST1, CLCN5, PRRG4, TAF5L, CCNE2, C4orf50, RAMAC,
LMBR1, ITM2A, SLC30A6, RUNX1, RPS6KA2, NPR2, LOXL2, GTF2H1, CCDC59, IFT54, CASP8, SP3, LONP1, BTRC, TTLL11, ZNF3, ELF2, MTHFR, DOLK, BMP10, CYFIP2, CADM4, AZIN2, ZBTB2, APLN,
RER1, GLYR1, TNS2, DNAJB11, CYB5B, POLR1A, PIK3R3, OR5C1, UBE2E3, POGLUT1, ICA1L, CTSC, TMCO1, E2F2, ZNF395, PON1, SLC4A8, HAUS2, GDF11, SPAG1, RORB, FAM120AOS, PMM2, SNAPC5, EFCAB14,
CCDC86, SLA2, NECTIN3, MPV17L2, SRRT, S1PR3, PRDM2, ABHD6, CASP6, MFSD6, RAB15, MAGT1, TSHR, ZNF778, RBBP8, TPMT, TRMT6, SOAT2, SLC35B4, CSRNP2, SIRT1, GBA2, PROC, TYW1B, GJD3,
NAGA, ZNF704, ATF3, KCNG3, ANKRD44, HIVEP1, HNRNPM, TEX30, SS18, PTGR3, ZDHHC14, ANKRD33B, RDH10, COMMD1, ZNF557, CD84, TAGAP, MMD, VCF1, IPO13, OSBPL11, SEC22B, TMEM237, PTPN4, PITPNA,
SPRTN, NPTN, GTF2A1, OIT3, CROT, LTV1, YWHAB, AGA, ITPKA, TDP2, ZFP2, SELENOI, DPP4, SFXN2, DHX29, ZFHX2, ARL13B, SCPEP1, FOXD4L5, HKDC1, PAFAH1B1, PLIN4, OPLAH, SLC38A7, GLIS2,
HACD1, FASTKD5, SPECC1L, ADAM17, CMTM6, TTL, CHD4, TGFA, LAMP1, ICE1, BIN2, TM9SF2, SKA2, PTPRC, RNF121, PANX1, WASHC2A, PDE7A, RRAS2, UGP2, NBPF4, ZBTB40, EPC1, SMPD1, NME6,
SMARCA2, TLR6, POU2F2, MREG, ZNF473, MPHOSPH10, PANK2, BMPR2, PSPN, TIMM10B, CATSPER3, OSGEP, VSIG10, C19orf12, SDF2L1, GALNT10, GNAQ, SPDL1, NEURL1B, C12orf75, HHIPL2, DDX20, TRAPPC10, MCUR1, SCAMP5,
VHL, CBFA2T3, ZC3H12B, RASGRP1, BCCIP, KIF3B, SLC35B1, ATG9B, HSPBAP1, NHSL1, HSP90AA1, PSMD1, TGOLN2, VWC2L, STON1-GTF2A1L, POLR3B, STAMBP, S100A11, FBXL18, MTOR, AAGAB, TMEM97, FAM171B, ARL4C, STAT4,
PROX1, ATP10D, SNX4, SFMBT1, NBPF1, KPNA3, DOK2, CATSPER1, GAS1, PSMD7, DDX3X, MAGOHB, HSD17B10, METTL25, TAF13, IFT88, CALM2, SLC12A2, SYCE2, ABHD5, DBNL, KIAA1549, C1orf21, DNAJB12, ANKRD40,
ZNF232, JAKMIP3, TEX54, SPC25, C1QL1, DFFA, PAPOLA, CMPK2, ST7L, HACD2, EOMES, GALNT15, PCYT1A, MYT1, JAKMIP2, HLF, CCDC6, NOMO1, MYO1E, HEMGN, FDX1, SELENOT, TMEM126B, TSPAN13, FAABTP,
TRAPPC13, ABHD17B, TOMM40L, BRD3OS, SND1, COQ2, YBX2, PCTP, TLE3, SPHK1, CDH24, FAM13B, UGGT1, NSD1, STRIP2, HEXIM1, RRN3, IDH1, SLC20A1, ZFY, NAGK, ACTR10, PLXNB1, NXPE3, ELOVL6,
SFPQ, RAB22A, PGBD2, VPS45, CYBRD1, TBXAS1, TIMM17A, GABPB2, DERPC, ANKLE2, NEK4, FAM221A, PPHLN1, FMNL3, TTPAL, TRMT10C, POLR3C, CNPY4, CBR3, PINX1, JDP2, RBM4B, COA3, MARS1, WASHC2C,
ZC3H10, EPHA5, MAPK9, PIK3R1, CCSER2, SLC7A5, MAVS, B3GLCT, ILDR2, SPMIP4, MSANTD3, CEP76, SPSB2

Down-regulated or lower (583):
ABCB7, ABCC11, ABLIM1, ACKR3, ACOT4, ACOXL, ACP6, ACSF3, ACSL1, ACTN1, ACTR3B, ACVR2B, ACY1, ADGRB1, ADM, AFAP1L2, AGRN, AIG1, AKAP6, ALDH6A1, ALDOC, ALG13, ALPK1, AMN1, AMPD3,
ANGPTL6, ANKFN1, ANKZF1, ANO9, APBB3, ARSG, ASMTL, ATAD5, ATG16L2, ATM, ATP13A4, ATP2C2, ATP7A, ATP8A1, ATXN7, BCKDHA, BHLHE40, BIRC3, BNIP3, BORCS5, BRWD1, BTBD8, BTN3A1, BTN3A2, BTN3A3,
C11orf65, C2CD2, C3orf52, CADPS2, CAMK2D, CAMKK1, CBR4, CCDC88C, CCR8, CCR9, CD1B, CD1C, CD1E, CD244, CD27, CD300A, CD300C, CD4, CD40LG, CD72, CD8B2, CDC42EP1, CDK17, CEP128, CEP152,
CEP170, CEP97, CERCAM, CFAP73, CFAP96, CFTR, CHAD, CHIC2, CIMAP2, CLEC1B, CLEC2D, CLIC5, CLIP4, CLMN, CLYBL, CNGA2, COL5A2, COMMD10, COQ8A, CORO6, COTL1, COX18, CPNE7, CR1, CR2,
CREBRF, CRTAC1, CTTN, CUBN, CUL4A, DAB2IP, DCAF16, DDB2, DDIT4, DENND3, DENND5A, DGAT2L6, DIP2A, DIP2C, DMXL2, DNAH1, DNAH17, DNHD1, DOCK5, DORIP1, DPF3, DSCAML1, DTX1, DUSP5, DZIP3,
E2F5, EFEMP2, EFNA3, EFNA4, EGR1, EIF2A, EIF3E, ENO2, ENOX1, ENTPD5, EPB41L4A, EPB41L5, EPHX2, ERBB2, ERFL, ERMP1, ERN1, ERVH48-1, ETV5, EVL, EXOC1, EXOSC5, EXOSC7, EXPH5, EZH1,
FAM162A, FAM216A, FAM234B, FAN1, FANCI, FBLN5, FBXL20, FBXL4, FBXO48, FGF11, FGFBP2, FGGY, FGR, FHL2, FOS, FOSL2, FOXK1, FPGT-TNNI3K, FRA10AC1, FRMD4A, FRMD4B, FSBP, FYCO1, GAB3, GADL1,
GALK2, GALNS, GARNL3, GBE1, GBP1, GBP4, GBP5, GCHFR, GCSAM, GDPD4, GIMAP1, GIMAP2, GIMAP4, GK, GLB1L2, GLB1L3, GLCCI1, GLIPR1L2, GNRH1, GOLGA1, GOLGA8N, GPA33, GPR142, GPR155, GPR157,
GPR160, GPR20, GPR3, GPR75-ASB3, GRAMD4, GRK3, GSC, GSDMB, GSDME, GSTM2, GSTZ1, GXYLT2, H1-0, HACE1, HASPIN, HBP1, HELZ, HERC1, HERC3, HES4, HIC1, HILPDA, HOOK2, HRH2, HSD17B4,
HSH2D, HTR2A, HYPK, IER3, IFIT1, IFT122, IGF1R, IGSF9B, IL15, IL15RA, IL37, IL9R, IMMP2L, IMPDH2, INPP1, IRAG2, IRF8, IRF9, ITGA1, ITGA5, ITGAE, ITGAL, IZUMO4, JAM3, JCAD,
JUP, KANK1, KANTR, KATNAL2, KATNBL1, KBTBD11, KCNIP2, KCNS1, KCTD19, KDM7A, KIAA0319L, KIAA1958, KICS2, KIRREL1, KIZ, KLHL24, KLHL32, KLK2, KNTC1, KYAT1, L1CAM, L3MBTL1, LAYN, LGMN, LIAS,
LINC02798, LLGL1, LMLN, LMO2, LOC102724023, LOC102724428, LRATD1, LRFN1, LRRC14B, LRSAM1, LTA4H, LUC7L, LUC7L3, LY75-CD302, LY9, LZTFL1, MAN2C1, MAP3K21, MAP3K8, MAPK8, MARCHF1, MBD5, MCHR1, MDK, MDN1,
MEAK7, MED28, MEGF6, METTL22, MGAT4A, MIMS1, MKNK2, MNMIP1, MOB3A, MPP3, MRNIP, MROH1, MRRF, MSH5, MSI2, MSS51, MTERF2, MTR, MXD1, MXI1, MYCBPAP, MYH7B, MYL4, MYO15B, MYO18B,
MYO1A, MYO7B, MYRF, N4BP2L1, NAMPT, NDRG1, NEFM, NEU3, NFKB2, NGLY1, NKD2, NMUR1, NOB1, NOTCH3, NPHP3, NR1D1, NR5A1, NRN1, NUGGC, OGDHL, OGT, OPALIN, OR10K1, OR10T2, OR2C1,
OXSM, P2RX1, P2RX4, P2RX5, PAAF1, PAICS, PANK4, PAPLN, PCBP3, PCID2, PDCD4, PDE10A, PDP2, PDPK1, PEAK1, PELO, PER1, PERM1, PEX5L, PEX7, PFKFB4, PFKM, PGPEP1L, PHACTR3, PHF21A,
PIGL, PIK3IP1, PKMYT1, PLAC8, PLAG1, PLCG2, PLEKHF1, PLPPR2, PLXNB3, PM20D1, PNISR, PNRC1, POC1B, POLG2, POLI, POLR3D, POMT1, POU2AF1, PPFIA4, PPM1K, PPP1R12B, PPP1R3B, PPP1R3E, PRKCA, PRMT7,
PRR5, PRSS53, PRUNE2, PTGR2, PTPN12, PTPN3, PTPRB, PTPRF, PTPRN, PWWP3A, PXYLP1, RAB3GAP1, RAD51B, RAPGEF5, RASAL1, RASGRP3, RASIP1, RBM15, RBM33, RBM43, RBM44, RBSN, RCBTB2, RDM1, RGPD3,
RGS1, RGS12, RGS2, RGS6, RIPK4, RMI2, RNASE10, RNASET2, RND3, RNF144A, RNF19A, RNMT, RUMY3, SACK1F, SAMD13, SARDH, SBF2, SCART1, SCEL, SCN7A, SCO2, SCUBE1, SDCCAG8, SDHA, SDHAF4,
SEC14L5, SECISBP2, SERHL2, SETBP1, SFI1, SFMBT2, SFXN1, SFXN3, SH3BP5, SH3TC1, SHC4, SKIC3, SLC14A2, SLC15A2, SLC1A7, SLC25A45, SLC29A4, SLC2A3, SLC35D4, SLC38A1, SLC44A1, SLC60A1, SLC6A20, SLFNL1, SLPI,
SLX4, SMIM44, SMTNL1, SNAPC3, SORBS2, SORL1, SPAG9, SPATA9, SPG11, SPICE1, SPOCD1, SPOCK2, SPON2, SPRY1, ST3GAL3, STAMBPL1, STAT5A, STAT5B, STX1A, SUCLG2, SUGP2, SULF1, SUOX, SUSD4, SVOPL,
SYNGAP1, SYT15, SYTL1, SYTL3, TAF8, TARBP1, TAS2R13, TAS2R20, TBC1D17, TBC1D3B, TBX19, TC2N, TCAF2, TCP11L2, TEC, TERT, TESMIN, THAP6, TKFC, TLCD3B, TLR5, TMEM107, TMEM116, TMEM131L, TMEM132D,
TMEM244, TMEM269, TMEM63A, TNFRSF19, TNNT3, TNS4, TPCN1, TPD52, TPM2, TRAF1, TRAF5, TRARG1, TRIM16, TRIM66, TRIM9, TSC22D3, TSGA10IP, TTBK2, TTC32, TTLL3, TXK, TXLNB, UACA, UBXN10, UGT2B4,
UMODL1, UTRN, UTY, VCL, VPS13D, VPS37D, WDR27, WDR45B, WDR54, WDR64, WDR86, WDR88, WSB1, WWOX, XKR5, YBX3, YEATS2, YPEL2, YPEL3, ZBED6, ZBTB25, ZC3H6, ZC3HAV1L, ZFP36, ZMYM2,
ZNF101, ZNF12, ZNF160, ZNF385C, ZNF496, ZNF728, ZNF821, ZNF83

Gene list: GSE182680,GSE182683 0 V 11 DEXAMETHASONE HUMAN
Study: GSE182680, GSE182683
